BRD-K52862624
Homo sapiens, Harmonizome dataset LINCS L1000 CMAP Chemical Perturbation Consensus Signatures

Set type: small molecule perturbation
Association: gene-small molecule associations by differential expression of gene following small molecule perturbation
Measurement: gene expression by L1000 assay

Increased expression (18):
NOTCH1, HCLS1, PCDH12, AAMDC, SRPK2, RND3, ADGRG3, ZNF264, LSM14A, MYO1F, FKBP9, CA5B, TRAF6, EIF1, PRR14, ECE2, PLEKHO2, PCDH17

Decreased expression (26):
- SRC (SRC proto-oncogene, non-receptor tyrosine kinase)
- LAMA3 (laminin subunit alpha 3)
- PMEPA1 (prostate transmembrane protein, androgen induced 1)
- PEA15 (proliferation and apoptosis adaptor protein 15)
- MCPH1 (microcephalin 1)
- TAF7L (TATA-box binding protein associated factor 7 like)
- DDX25 (DEAD-box helicase 25)
- MST1R (macrophage stimulating 1 receptor)
- ACTB (actin beta)
- FOXRED2 (FAD dependent oxidoreductase domain containing 2)
- RPL14 (ribosomal protein L14)
- CST3 (cystatin C)
- RAB3B (RAB3B, member RAS oncogene family)
- C1orf116 (chromosome 1 open reading frame 116)
- RABL6 (RAB, member RAS oncogene family like 6)
- GATA4 (GATA binding protein 4)
- TNNI3K (TNNI3 interacting kinase)
- HBE1 (hemoglobin subunit epsilon 1)
- NCK2 (NCK adaptor protein 2)
- ITGB6 (integrin subunit beta 6)
- RAB27B (RAB27B, member RAS oncogene family)
- SOX4 (SRY-box transcription factor 4)
- F2R (coagulation factor II thrombin receptor)
- EIF4B (eukaryotic translation initiation factor 4B)
- CENPB (centromere protein B)
- ZXDB (zinc finger X-linked duplicated B)
